# CPC002 VCAP 6H-u 99194 maleate-10.0

Organism: Homo sapiens
Source: Enrichr library LINCS L1000 Chem Pert
Set type: genes differentially expressed after treatment with a drug or compound
Resource: https://clue.io/

Up-regulated or higher (19):
- IFT81 (intraflagellar transport 81)
- SMYD3 (SET and MYND domain containing 3)
- AP3S2 (adaptor related protein complex 3 subunit sigma 2)
- PLSCR2 (phospholipid scramblase 2)
- BNC2 (basonuclin zinc finger protein 2)
- SLC30A10 (solute carrier family 30 member 10)
- PPP1CA (protein phosphatase 1 catalytic subunit alpha)
- VCL (vinculin)
- ASPN (asporin)
- LDB3 (LIM domain binding 3)
- AURKA (aurora kinase A)
- CA4 (carbonic anhydrase 4)
- RNASEH2A (ribonuclease H2 subunit A)
- MPP3 (MAGUK p55 scaffold protein 3)
- NMT1 (N-myristoyltransferase 1)
- CEP104 (centrosomal protein 104)
- SLC29A1 (solute carrier family 29 member 1 (Augustine blood group))
- DUOX2 (dual oxidase 2)
- CTRB2 (chymotrypsinogen B2)

Down-regulated or lower (42):
B4GALT7, ZNF148, ARIH1, PROM1, FRZB, DUSP4, ELK1, CXCR3, CYP51A1, FAM120A, DMWD, EXO5, CPN2, NUP93, DNAJC12, DHRS2, EYA2, APOC4, NUP133, EPOR, PRB1, FOXG1, DUS2, DMP1, ERG,
ANXA11, BCL2L1, SLC14A2, NOSIP, APBA1, RAB31, KLHL26, HLTF, RAB3GAP1, ADRB2, TRPM3, DECR1, CDC23, BMP10, CLDN15, PGAP4, C1orf35
